Organism: Homo sapiens
Source: Enrichr library LINCS L1000 Chem Pert Consensus Sigs
Set type: genes differentially expressed after treatment with a drug or compound
Resource: https://maayanlab.cloud/sigcom-lincs/#/Download

Up-regulated or higher (246):
CYP46A1, LGMN, PEG3, WIPI1, LTA4H, PALMD, HPCAL1, MAOA, DNASE1L3, TNNC1, CDIPT, OLFM1, SYNGR2, RPIA, MFAP4, COL4A2, LYVE1, ERP44, NDRG4, COL4A1, SPINK2, ABCA8, PBX3, NHERF1, C7,
APOE, ANXA6, KDM5B, ATP6AP1, BST2, FOXO4, DDIT4, TSPAN13, BDH1, GGH, IGFBP2, SNCA, TSPAN8, GATA6, PSAT1, IGFBP5, TSPAN3, CEBPB, CD200, CLC, MAL, VAT1, SPARC, PDE6D, FCHO1,
DHCR7, FKBP1A, MAST3, TRPM4, RAB11FIP1, YKT6, MAOB, KCTD12, MKNK2, POLB, RAMP1, ATP10D, CRYZ, SCML1, AP2S1, KLK11, VAMP3, MEST, NOSIP, IFI30, TUBA4A, ATP8A1, CCNA1, ALDH6A1, PLA2G15,
PELI1, RPS6KA1, TSC22D3, PCSK5, GRN, PTCH1, PDIA4, GALNT12, HPGD, IFT20, CREG1, EZH2, VCL, UFM1, ATP6V0E2, IMPA2, ATG3, DEFB1, CLIC5, ISCU, CTSV, SH3GL3, COG5, AAMDC, CYFIP2,
CDK2AP2, NDUFS8, LPL, ITM2C, HSD17B6, L1CAM, RIMS3, IDH1, COX5B, FHL1, RMND5A, NMRK1, SSBP3, MCAM, LEFTY1, ATP5F1C, DNAJB1, VPS8, PTPN1, APLP2, CNPY3, APMAP, POLR2K, PRDX2, IDI1,
STAR, GCA, RIDA, IFI6, SARAF, TOB1, EBP, RPS6KA2, ATP1A1, TSPAN7, TNNT1, DNAJB9, POLR2L, DIRAS3, ACTA1, GSTA4, JPT1, GSTM2, ATP6AP2, TM7SF2, MOAP1, VAMP1, RNF11, TTC3, SLC1A4,
ALDH2, GAP43, TMSB15A, PAPSS2, LGALS3BP, HMGCR, PCK1, OLFML3, BSCL2, DCXR, ZNF672, FAH, SELENOP, TCAF1, ITM2A, LCP1, IFI27, PJA2, CTH, FEZ1, PRKCB, IDH2, AKR1A1, TXNIP, CHAC1,
GSTM3, ASRGL1, IL32, MPC1, LGALS4, OSTF1, CLEC2B, APPBP2, DSTN, GNAI2, GNS, DNAJB6, GREB1, ZBTB18, IRF8, C2CD2L, TST, DHCR24, UROS, CYB5A, ASL, ENPP2, PDGFRA, HSPB8, MN1,
ISG15, TESK1, SELL, P4HA2, GUK1, GPX3, RAD9A, FADS3, ELOVL4, CTSD, PXDN, RSRP1, GAB2, SCPEP1, PRKACA, PPP1CA, TMEM59, MLF1, FABP1, CDKN1C, TGM2, GSTM1, MGST3, GLO1, DPYSL2,
MRPL33, B4GAT1, CDK5, ATP10B, GPC4, ACBD3, SELENOW, CYTH1, TIMP2, HSDL2, SH3YL1, ECI2, ASS1, TFRC, SORT1, PRDX1, HSD17B4, IFNGR1, NPC2, ACOT7, NDRG1

Down-regulated or lower (248):
PTGS2 COL6A3 CXCL3 DLG5 BAG2 GPX2 ITGBL1 PPP1R3C STEAP1 DKC1 CYP24A1 ZHX2 TRMT11 TACSTD2 COA3 TGIF1 KRT15 PMM2 RRM2 PRSS23 KRT17 LOXL2 TGFBR3 KRT14 DUSP5
ARNT2 CXCL2 TMEM185B HOXC10 SEMA6A DUSP4 FOXC1 TM4SF1 MID1 SFMBT1 WEE1 PERP FHL2 CASD1 KRT5 EREG CXCL8 LANCL2 S100A2 SLC7A11 SERPINA3 GABRP PIP ZBTB20 MTCL1
RELB ADGRG6 CX3CR1 GSDME PTHLH ABCC4 C1RL ETV5 MET SLC16A6 SLC11A2 PPP1R9A MINPP1 ZBTB24 WIPF1 ATF1 IGF1R PER2 COL5A2 NAV2 RBMX CADM1 ALDH3A1 LPXN GPRC5A
ISG20 SCUBE2 CST1 UBE2C WTAP PLK2 SINHCAF FZD7 DNAJB12 GATAD1 RUFY3 MAPK1IP1L TMC5 SERPINB5 UBE2E3 PSCA RELN NOL3 NETO2 PDGFC SFN GOLIM4 RCBTB2 SFRP1 TYMS
BCAR3 PYROXD1 PROM1 PLA2G4A KRT23 PLIN2 NUP50 HOXA10 KANK1 NFKB1 KYNU TRIM29 EPHA2 CCL4 TXLNA DKK1 PPP4R1 EZR MYC ADM NUP62 POU2AF1 ELK3 DDX47 ATF5
CHMP6 LTF CAMK2N1 UGP2 SACS NOTCH2NLA STATH UPK1B POSTN PANK2 TRIB3 IER3 CYP1B1 CDC14B PFAS VTCN1 WNT5B TIMM9 ZNF544 SNAI2 CCN2 PDE4D AZGP1 SLC4A4 VEGFA
ANO1 RCN1 BICC1 MCM7 BHLHE41 RRS1 TBL1X SAV1 SETDB1 FOSL1 PHKA1 SLC25A6 MARCKS EMP3 PTPN12 LEF1 IGF2BP3 ADNP HOXB2 SCAF8 NSMAF ERBIN ELOVL6 MRPS35 FGFR1
VANGL1 FBN2 SMAD1 AXL TLE2 SLC19A1 KEAP1 RSL1D1 ZNHIT6 KRAS LPAR6 ABCE1 HTR2B CST4 ZC3H4 FAP NOC3L ARHGEF2 ZSCAN18 MSMB PPIF LYZ S100P BBOX1 ZNF91
NRN1 REL TOX3 JCHAIN SOCS6 CBFB FCER1A PUM3 KHNYN TMEM158 GSAP HAS2 GRWD1 KRT7 SOCS2 TNFRSF12A DNMT1 MRPS2 LDHB PITPNC1 FOXD1 MEIS2 MME SETD6 RAPGEF2
JADE2 MRPS27 ZNF423 POLR1D CCR7 MRPS30 TNFAIP8 FZD10 LRP2 NAA15 AQP3 CTCF CDC42EP3 MRTO4 FAT1 COBL GEM ZNF586 PLPP3 MYO10 PHLDA1 PPBP TRAF3

Gene set: 1-EBIO
